CRCGN016_MCF10A.WT.HP_24H:N08
Homo sapiens, Harmonizome dataset Carcinogenome Chemical Perturbation Carcinogenicity Signatures

nitrofural 32.6 um perturbation at 24 h in MCF10A.WT.HP (Carcinogenome)

Set type: small molecule perturbation
Association: gene-small molecule perturbation associations by differential expression of gene following small molecule perturbation
Measurement: gene expression by L1000 assay

Increased expression (9):
GARRE1, VAV3, DDX10, FAIM, ACAA1, TMEM50A, RRS1, DHRS2, EIF4EBP1

Decreased expression (9):
HAT1, THAP11, DERA, ACOT9, PRPF4, RALGDS, ANXA2, TMC5, NGRN
